# Ketoconazole-114 mg/kg in Corn Oil-Rat-Liver-0.25d

Organism: Rattus norvegicus
Source: Enrichr library DrugMatrix
Set type: genes differentially expressed in rat or human cells and tissues after a compound
Resource: https://ntp.niehs.nih.gov/drugmatrix/

Up-regulated or higher (290):
Zfp36, Gphra, Abcb11, Cnpy3, Cltc, Tp53i13, Omd, Orm1, Hnrnpk, Ppa1, Cyb5a, LOC679725, Vdac2, Smim14, Jade1, Rpl6, Klf15, Sar1b, Eif4a1, Coa5, Tmem14c, Cfap20, Trir, Srm, Slain2, Nnt,
Hspa13, Aldh3a2, Mgst1, Alas1, Glul, Pccb, Atp5f1c, Rpl23, Mcee, Cmbl, Psma6, Psmc2, Lyve1, Vmp1, Cdkn1a, Hsd17b12, Ece1, Cmpk1, Mrpl17, Pgam1, Uso1, Kynu, Yme1l1, Idh3g, Icam1,
Rnf8, Farsb, Gnmt, Itih3, Phb2, Tat, Prelid1, Timm17a, Lcat, Echs1, Lrpprc, Nr1i2, Hspa5, Gpat4, Apcs, Atad3a, Rpl10a, Ppif, Cox5a, Rack1, Selenof, Pitpnb, Ftcd, Cyp1a2, Dstn,
Psmc5, Zfp354a, Cisd3, HIAT1, Bnip3l, Ppcs, Fmo3, Stap2, Timm8a1, Atp6v1h, Mrpl15, Sds, Tsc22d3, Pgk1, Pdk2, Ndufb5, Snw1, Sephs2, Vdac3, Cyp2c22, Arf4, Tfrc, Rdh16, Serpina3n, Ak3,
RGD1563521, Pcca, Mst1, Nme2, Acaca, Dnaja2, Atp5mc3, Kgd4, C1qbp, Rad23b, Mrps35, Atp5pb, Ldha, Ahcy, Immt, Eif2s2, Cstb, Selenbp1, Mdh2, Chpt1, Aspa, Degs1, Prodh1, Agpat2, Glod5,
Tns1, Nek7, Atp5f1d, Rps6, Cisd1, Slc25a20, Ndufa5, Igfbp3, Abhd14b, Mrps31, Tmed9, Cdc50a, Pah, Psmg1, Babam2, Hacl1, Lman1, Akr1c14, Tcp1, Retreg1, Kdelr2, Myo1b, Cdc42, Pxmp4, Cdo1,
Stard7, Rps8, Cyp7a1, Sqor, Tmed7, RGD1561181, Bola3, Tmem38b, Serpina3c, Ptgis, Hspe1, Pnpla2, Ivns1abp, Rnf139, Ldhal1, Etf1, Rpl12, Pttg1ip, Mafb, Slc3a2, Cbs, Psmc1, Timm23, Gdi2, Cpt2,
Psmd6, Mknk1, Sec11c, Ube2b, Cidea, Enc1, Bpnt1, Ssr2, Pex11a, Marchf6, Fkbp5, Gnpat, Gckr, Fbp1, Rps19, Hspa8, Atp5po, Sec22b, Canx, Swi5, Psmd9, Btf3, Atp1b1, Mpnd, Dyrk2,
Stt3b, Sdhd, Suclg1, Fmo5, Sorbs1, Myadm, Reep6, Odc1, Ywhah, Ppp2ca, Fth1, Auh, Tm4sf4, Hprt1, Uqcrh, Dhdds, Emc3, Copb2, Mtch2, Slc37a4, G3bp2, Mfsd2a, Minpp1, Mat1a, Selenop,
Rab5if, Prkar2a, Apoa1, Ppp1r3c, Atp5mc1, Zfp189, Il6r, Ptpn21, Tsku, Psma1, Agt, Tgoln2, Itpa, Nrbp2, Nudt21, Rps11, Slc38a2, B3galnt1, Serp1, Micos10, Rpsa, Slc25a3, Mrps7, Bzw1, Mdh1,
Nipsnap1, Psma5, Apoe, Eif2s1, Atp5mf, Exosc5, Upb1, Stat3, Cdk11bl1, Ethe1, Cideb, Cyp7b1, Cycs, Polg2, Cert1, Mapk6, Ybx3, Proc, As3mt, Timm10, Esd, Popdc2, Klc4, Grpel1, C5l1,
Sult1a1, Ube2g2, Mrpl11, Zc3h15-ps3, Dmgdh, Pfkfb1, A2m, Hsd17b6, Tardbp, Tmed2, Hoga1, Msrb1, Pold4, Trappc10

Down-regulated or lower (310):
Abca8a, Abcc6, Acaa1b, Acadl, Acadm, Acly, Acox1, Acox2, Acp2, Acsl1, Acsl4, Adh1c, Adh4, Adtrp, Aif1, Akr1a1, Akr1d1, Akr7a3, Alad, Alb, Amacr, Amfr, Anapc11, Anapc2, Ang,
Ankrd46, Aox1, Apoa2, Apoa5, Apoc1, Arap1, Arhgef19, Asgr2, Asic3, Atp5f1a, Avpr1a, Azgp1, Baat, Bkgd, Bri3, Bsg, C13h1orf115, C1qa, C1s, C2, C3, C4bpa, C4bpb, C5h1orf210, C9,
Ca3, Carhsp1, Cavin3, Ccl6, Ccs, Cd14, Cd302, Cd74, Cdh1, Cela1, Ces1c, Cldn3, Clpx, Clu, Comt, Cops4, Cops9, Cpb2, Cpn1, Crym, Csrp1, Cth, Ctsc, Ctsh, Cxcl12,
Cyp2a2, Cyp2c11, Cyp2c6, Cyp2e1, Cyp3a18, Cyp3a23-3a1, Cyp4f6, Cyp51, Ddc, Decr1, Depp1, Dhrs3, Dlc1, Dnajc3, Dnase1l3, Dnpep, Dpp4, Dpys, Dram2, Echdc2, Ehhadh, Ei24, Eif5, Enpep, Ephx1,
Erlin1, Etfb, F10, Fabp1, Fabp7, Fads1, Fads2, Fahd2a, Fasn, Fbxw5, Fcgrt, Fcna, Fetub, Fgb, Flna, Fmo1, Furin, Fzd5, G0s2, G6pc1, Gars1, Gbe1, Gc, Gck, Gclm,
Ghdc, Gne, Grhpr, Gsta2, Gstm1, Gsta3, Gstt3, Gucy1b2, Haao, Hadh, Hadhb, Hao2, Hexa, Hmga2, Hmgcs1, Hnrnpm, Hp, Hrg, Hsd17b2, HSD3B, Hsd3b7, Ibsp, Id3, Inhbe, Isca2, Itih4,
Itm2c, Kat2b, Katnbl1, Kcna2, Khk, Klkb1, Kmo, Lage3, Lipc, LOC100910973, LOC685548, Lrp1, Macrod1, Maob, Map2k5, Mbl1, Mgat1, Mgat4b, Mgmt, Mif, Mpc1, Mrps5, Msmo1, Mtarc1, Mtarc2,
Naxd, Naxe, Ndufb8, Nfe2l2, Nit1, Nit2, Nme3, Npc2, Nr1h4, Nrep, Nsdhl, Oaf, Osgin1, Ostf1, Otc, P4hb, Pabir1, Pbld1, Pck1, Pdia5, Pemt, Pex5, Pgap6, Pgrmc1, Pgrmc2,
Pklr, Plg, Pmpca, Pmvk, Pnrc1, Pc, Pon1, Ppdpf, Ppp4r3a, Prdx1, Prdx4, Prkd3, Prodh2, Prph, Psmb3, Psmd11, Psme1, Pxmp2, Rab38, Rai14, Rarres2, Rbbp7, Rbm8a, Rbp1, Retsat,
Rfc1, RGD1564906, RGD1565157, Rida, Rnase4, Rnaset2, Rnls, Rpl32, Rpl39, Rps15, Rps17, Rps3a, Rrp7a, RT1-Da, Sars1, Sc5d, Sccpdh, Scp2, Sdc2, Sdf2l1, Serpina10, Serpina11, Serpind1, Serping1, Sert1,
Shmt2, Sigmar1, Slc10a1, Slc19a2, Slc22a1, Slc22a18, Slc22a7, Slc25a30, Slc27a2, Slco2b1, Slpi, Smad5, Smpd1, Snrnp25, Sod1, Sparc, Spon2, Spp2, Srd5a1, St3gal6, Stac3, Stard10, Stbd1, Stmn1, Stmp1,
SULT1C1, Sult1e1, Sult2a1, Tacr1, Tcea3, Tgm2, Tm9sf2, Tmem150a, Tmem176a, Tmem205, Tmem50a, Tpsb2, Tram1, Trap1, Tsc22d1, Tsen34, Tspan12, Tst, Txn1, Txnip, Tyrobp, Ube2l6, Ugdh, Ugp2, UGT1A6,
Ugt2b15, Urod, Vps51, Vtn, Wfdc2, Xirp1, Xylb, Zfand6, Zfp36l1
